LJP005 MCF7 24H-trametinib-0.37
Homo sapiens, Enrichr library LINCS L1000 Chem Pert

Set type: genes differentially expressed after treatment with a drug or compound
Resource: https://clue.io/

Up-regulated or higher (40):
ABCC5, ACKR3, ADCY1, CADM1, CPB1, DIO1, DLC1, DNAJC12, DYNLT3, EPCAM, FAM117A, GPER1, HEBP1, HMGN3, ID1, JCHAIN, MAFB, MINDY1, MMP7, MUC4, MVP, MX1, NDRG1, NHERF1, NKX2-1,
NUPR1, PRSS8, PTGS2, RFX5, SAT1, SCPEP1, SELENBP1, SFTPB, SLC6A14, SOCS2, SORBS2, STXBP1, TPSAB1, TXNIP, WFDC2

Down-regulated or lower (51):
- BCHE (butyrylcholinesterase)
- SRGN (serglycin)
- DUSP4 (dual specificity phosphatase 4)
- TIAM1 (TIAM Rac1 associated GEF 1)
- SPP1 (secreted phosphoprotein 1)
- KLK6 (kallikrein related peptidase 6)
- SRPX2 (sushi repeat containing protein X-linked 2)
- EGR3 (early growth response 3)
- PTGER2 (prostaglandin E receptor 2)
- PPARG (peroxisome proliferator activated receptor gamma)
- STAT3 (signal transducer and activator of transcription 3)
- PTX3 (pentraxin 3)
- SCGB2A2 (secretoglobin family 2A member 2)
- OLR1 (oxidized low density lipoprotein receptor 1)
- GOLM1 (golgi membrane protein 1)
- ALDH1A3 (aldehyde dehydrogenase 1 family member A3)
- MAMLD1 (mastermind like domain containing 1)
- SOX9 (SRY-box transcription factor 9)
- LOXL1 (lysyl oxidase like 1)
- NBL1 (NBL1, DAN family BMP antagonist)
- COL11A1 (collagen type XI alpha 1 chain)
- ITGB5 (integrin subunit beta 5)
- CXCL3 (C-X-C motif chemokine ligand 3)
- TDO2 (tryptophan 2,3-dioxygenase)
- S100P (S100 calcium binding protein P)
- LIF (LIF interleukin 6 family cytokine)
- FBN1 (fibrillin 1)
- INPP4B (inositol polyphosphate-4-phosphatase type II B)
- CSGALNACT1 (chondroitin sulfate N-acetylgalactosaminyltransferase 1)
- LGALS4 (galectin 4)
- SATB1 (SATB homeobox 1)
- HPGD (15-hydroxyprostaglandin dehydrogenase)
- WASHC4 (WASH complex subunit 4)
- CYP3A5 (cytochrome P450 family 3 subfamily A member 5)
- BHLHE41 (basic helix-loop-helix family member e41)
- GJA1 (gap junction protein alpha 1)
- SMAD3 (SMAD family member 3)
- PYGL (glycogen phosphorylase L)
- PLAT (plasminogen activator, tissue type)
- SPRED2 (sprouty related EVH1 domain containing 2)
- LCN2 (lipocalin 2)
- SCCPDH (saccharopine dehydrogenase (putative))
- KRT23 (keratin 23)
- EGR1 (early growth response 1)
- ADA (adenosine deaminase)
- CCND1 (cyclin D1)
- SPON1 (spondin 1)
- FZD7 (frizzled class receptor 7)
- MAFF (MAF bZIP transcription factor F)
- DUSP2 (dual specificity phosphatase 2)
- CCN2 (cellular communication network factor 2)
